GSE73433 Ctrl-vs-ARX-shRNA Hs Islet
Homo sapiens, Enrichr library Diabetes Perturbations GEO 2022

Study: GSE73433
Set type: genes differentially expressed in disease samples or models against controls
Resource: https://appyters.maayanlab.cloud/#/Gene_Expression_T2D_Signatures

Up-regulated or higher (219):
ACAN, ACTA1, ACTA2, ACTG2, ADAMTS1, ADGRD1, ADGRG6, ADH1B, ADH6, ADRA1B, AFP, AK5, ALPK2, AMOTL2, ANGPTL1, ANK3, ANKRD1, ANKRD30B, ANXA3, ANXA8L1, AS3MT, ASPN, AURKB, B3GALT2, BANK1,
BIRC5, BMPER, BRIP1, CACNB4, CASS4, CCBE1, CCDC80, CCDC81, CCL11, CCL13, CDC42EP3, CDH4, CDK1, CDK15, CDKN3, CENPI, CEP55, CFHR1, CHN2, CHRM2, CITED2, CLDN11, CLIC3, CNN1, CNTN5,
COBLL1, COL6A6, CPA3, CPED1, DDAH1, DEPDC1, DHRS3, DIAPH3, DKK1, DTL, DYSF, E2F8, ECM2, EDN1, ELOVL2, ENPEP, EPHA5, ERBB3, FAM111B, FAM86B2, FGD4, FOXM1, FRMPD4, FST, GABRA5,
GDF5, GP1BB, HAPLN1, HAS2, HHIP, HJURP, HSPB6, HTR1B, HTR1F, INMT, ITGB1BP2, JPH2, KCNA3, KCNH1, KCNK2, KCNQ5, KCNT2, KCTD16, KCTD4, KIF20A, KIF4A, KIT, KLF2, KRT18, KRT19,
KRT33B, KRT34, KRT38, KRT7, KRTAP1-5, KRTAP2-3, L1TD1, LIMS2, LMNB1, LMO7, LMOD1, LRRC2, LRRC71, LRRN4CL, LUZP2, MAP3K7CL, MKI67, MKX, MNS1, MPP4, MYBL2, MYH15, MYH2, MYOCD, MYOF,
MYOZ2, MYPN, NAALADL2, NAV3, NBPF4, NCKAP5, NDC80, NEDD9, NEIL3, NEXN, NGF, NLGN1, NLRP10, NPY4R, NRK, NRXN3, NTF3, NUF2, OLR1, OR2W3, OSTN, OVCH2, OXTR, PADI1, PADI2,
PBK, PDCD1LG2, PDE1C, PDE5A, PEAR1, PGM5, PKMYT1, PKP2, PLEKHA7, PLN, POTEF, PPP1R14A, PRR11, PRR15, PSG6, PSG8, PTN, PTPRB, PTPRQ, PTPRR, PTX3, RAD51, RASGRP1, RELN, RGS7,
RGS7BP, RIMS1, RRM2, RXFP1, SAPCD1, SCN9A, SCRG1, SEMA3D, SERPINB7, SGCG, SH2D5, SHROOM3, SLC1A7, SMCO3, SSTR1, ST6GALNAC5, STC2, STXBP6, STYK1, SYNPO2, SYNPO2L, TAGLN, TCF19, TENM2, TGFB2,
TGM5, THEMIS, THSD4, TK1, TLR3, TM6SF1, TNFRSF11B, TNNT2, TPD52L1, TPX2, TRHDE, TROAP, TRPC4, UBE2C, UBE2U, UHRF1, VEPH1, VGLL3, WDR76

Down-regulated or lower (234):
FXYD6, TESC, KRT3, LBP, JPH3, PILRA, CXCL8, SNAI1, SYT13, LPL, IAPP, LAMB3, IL2RB, PTPRE, AKR1C1, MMP3, DHRS2, NTRK1, DRAXIN, GOLGA7B, TRIM9, EDNRB, CXCL6, IGSF3, SFRP2,
TMEM132B, CCL7, DERL3, GJB2, KLHDC8A, CSF1R, SEZ6L, TNFSF10, RIMBP3B, C3AR1, RUNDC3A, PLXDC1, CFC1B, RHCG, PCSK1, SMOC1, ADGRB1, IL11, KCNJ15, SCN4B, PCDH12, STC1, XCR1, LAPTM5, PDK4,
ADGRE2, COBL, UNC79, SEZ6, PLIN1, TSPAN15, RASD1, BMP2, CHRNA3, SLITRK4, CACNA1G, ANGPTL4, MT1G, BRINP1, CCR1, LMO2, IL33, HTRA3, BMF, TMEM190, ATP2A3, KCNK3, P2RY1, FXYD2, FAIM2,
HES7, CHI3L1, C3, PECAM1, MAL, HAS1, CPXM1, C2CD4A, ITGB3, ABCC8, PPARGC1A, RASD2, AKR1C2, IL4I1, FBXO2, COL22A1, CXCL1, KRT79, MMP9, PDX1, HSPA6, NGFR, BAIAP3, LRFN2, MMP10,
ZP1, TPBGL, CILP, CHRNB2, YPEL4, SPON1, SLC6A7, BMP5, CXCR4, ICOSLG, PARM1, CHI3L2, CHRDL2, PPP1R14C, RHBDL3, MDFI, PTPRN, MCHR1, ELAVL4, SERPINA1, CCL3, CD82, DLK1, CHGA, MT1H,
ADORA2A, SYT4, CXCL3, PGBD5, SCG2, EFNA1, ACP5, CXCL5, LAMC3, EHF, DUSP4, MT1F, TMOD1, MMP11, VNN1, CYP19A1, SIPA1L2, CKMT1A, GFPT2, PLAU, AIRE, CDH23, NPTX2, NPTXR, PTPN6,
F5, PCK1, SGK2, MMP1, G0S2, SNED1, DCSTAMP, KCNC3, VGF, RDH8, CSF3, INS, BCL2A1, ADCYAP1, TREM1, ECEL1, PRL, NOTUM, ICAM5, RSPO3, RFX6, RXFP3, GRM2, SPINT1, DISP3,
SERPINF2, ST14, ARC, MAGEL2, FAM43B, CHST1, CXCL2, FER1L6, RFX8, PSD, CDX1, ZDHHC11B, DNER, IL1B, SLCO2B1, LONRF3, CSPG5, MAFB, LONRF2, MT1X, SLAMF8, PRG4, VAT1L, SOX8, TSPAN1,
CRYBA2, CCR7, PTGES, GPRC5C, CHGB, HSD11B1, APOE, MARCKSL1, AREG, SBK3, ABCG1, CNIH3, RRAD, PTGDR, MERTK, SST, THBD, MYO1F, BAALC, BDKRB1, EDN3, BCL2L11, KIF1A, YPEL1, CES1,
HEYL, MEGF11, TLR9, ATP2B3, MAFA, RASL12, IL1RN, SIT1, CAMSAP3
